Set: Fostamatinib (disodium hexahydrate)_NCI-H596
Species: Homo sapiens
Database: Harmonizome dataset Tahoe Therapeutics Tahoe 100M Perturbation Atlas
Description: Fostamatinib (disodium hexahydrate) perturbation in NCI-H596 cell line (Tahoe Therapeutics)
Set type: drug perturbation
Association: gene-drug perturbation associations by differential expression of gene following drug perturbation
Measurement: gene expression by RNA-seq

Increased expression (100):
PLOD2, FAM13A, ERO1A, DSCAM, KDM2A, EFNA5, RAB7A, CTNNA1, MKLN1, NPM1, HSP90AB1, RUNX1, ENO1, SRPK2, RPLP2, NFAT5, ASPH, ADAM10, SPAG9, FMN1, HNRNPC, HIF1A, LAMA4, MAP4, NUP58,
HNRNPH1, CNOT4, RTN4, NAMPT, RICTOR, ARID1B, AKAP12, LPP, RBPJ, CTNNB1, TMTC2, RPS3, NDRG1, COL6A3, KMT2E, NCOA3, YWHAZ, P4HA1, ARIH1, ACTG1, FNDC3B, CSDE1, MAGI2, MMAB, GPC6,
SMAD3, FTL, SEMA3A, CALM1, AHNAK, EEF2, LDHA, RLF, RPL37A, ANKRD12, IGF2BP2, CD55, MORF4L2, FMNL2, WAC, RNASE1, RPL31, DCBLD2, TAX1BP1, EPS8, DNAJC5, ROCK1, POLR2A, PDE4D, GBE1,
AKAP13, SLC2A3, HNRNPA2B1, ROBO2, ZFAND3, APBB2, HSPD1, RPS6, KMT2C, TBL1XR1, GLS2, PITPNC1, PGK1, IMMP2L, KTN1, CTNND1, ZNF292, ELOF1, P4HB, COG5, TIMP3, AGAP1, TPI1, SRRM2, EGFR

Decreased expression (67):
HSPA5 EXT1 HMGA2 CXCL8 CADM2 PEG10 VIM NALF1 ATP11A TRIO RABGEF1 MYO1E MYCBP2 ZBTB20 GOLGB1 SGIP1 ARRDC3 ANKRD17 ZSWIM6 ANXA2 ERRFI1 GSK3B JMJD1C ATXN1 PTMA
HERC4 RORA IGF2 RNF213 ARHGEF12 CANX GAPDH ROBO1 FN1 TXNRD1 DST RPS27A ARID4B BPTF PARD3 TMSB10 TPT1 PDIA3 ACTN4 GOLGA4 EIF2AK2 PTK2 VCL MYO6 UBR5
HSP90AA1 RAD51B SMYD3 CCNI MED13L SETD5 PDE10A SLC38A1 NF1 KDM3A MDGA2 MYH9 UBC PKM GPHN HSP90B1 PABPC1
